# BRD1

Organism: Homo sapiens
Source: Harmonizome dataset LINCS L1000 CMAP CRISPR Knockout Consensus Signatures
Set type: gene perturbation
Association: gene-gene associations by differential expression of gene A following perturbation of gene B
Measurement: gene expression by L1000 assay

bromodomain containing 1. This gene encodes a bromodomain-containing protein that localizes to the nucleus and can interact with DNA and histone tails. The encoded protein is a component of the MOZ/MORF acetyltransferase complex and can stimulate acetylation of histones H3 and H4, thereby potentially playing a role in gene activation. Variation in this gene is associated with schozophrenia and bipolar disorder in some study populations. Alternative splicing results in multiple transcript variants. [provided by RefSeq, Feb 2015] (NCBI Entrez Gene Database, 23774)

Increased expression (250):
FIS1, TFF1, SFRP1, ACADVL, MBOAT7, CRYAB, AKR1B10, PXDN, HSPB8, GPX3, PITX1, CA12, CLTB, TNNC1, BMP2, CRCT1, CNPY3, MGLL, PSCA, RHCG, IMPA2, MICAL1, AMDHD2, IRAK1, RBM47,
KLK11, SETBP1, SLIT2, TFF2, FAM50A, THBS4, TTN, RET, GYS1, CLIC3, RBPMS, PKD1P1, ERBB3, PFKM, MET, SPRED2, PGGHG, TCTA, CD34, TENT5A, KLHL41, TGM1, CRNN, RETREG1, HNRNPAB,
NPIPA1, EHBP1, GPC3, MLXIP, SERPINB3, SERPINB4, SRC, ACTN4, P3H2, HSPA1A, PDZK1, BST2, SLC7A1, TMPRSS11E, FBN2, KANK1, PTCH1, SULT1C2, TLE4, CDK11A, SLURP1, TACC2, SKIC2, VLDLR, CUX1,
STAT6, UBR4, LIPG, CTSE, HSPA4L, ALDH2, NEAT1, SERPINB2, MPRIP, NKTR, SERPINB8, TCN1, IGFBP6, MAPKAPK2, MBL2, FAM120A, KRT16, CDA, AK1, MCM2, ZNF185, MYOF, IARS1, CAPNS1, JAK1,
SH3BGRL3, GALNT14, TTC39A, ABCC3, MTA1, RFTN1, GAB2, GRB14, MATN2, EEF1A2, STC2, IFITM3, S100P, SERPINB1, PNN, FHL1, TRIP6, SRSF5, TNNC2, UBE2S, AMOTL2, LONP1, GAL, PNISR, EIF4H,
CAND2, PSMD2, DNAJA3, TNNT2, HOMER2, SNRNP70, PLCB4, ELP1, SRRT, DAPK1, PPFIA1, TACC3, DHRS2, LGALS3BP, ACTC1, CD151, ACIN1, PTBP1, SLTM, PLK2, TNFRSF10B, KANK2, ACTA1, DDX21, DENND5A,
LAMB1, CKM, MYBPC2, CTPS1, POSTN, CHI3L1, MEOX2, BCAP31, TNNI2, XPO7, CDC20, ECM1, ZDHHC6, GOLGA4, SOX11, ADAMTS5, CD320, TMEM147, PLCE1, NUCB1, MIA, BAG1, RPL10, ANXA10, EPS8L2,
NAPA, SPRR2B, SPRY4, RHBDF1, TRRAP, CA3, PILRB, ROR1, EIF4G3, CAPN3, S100A4, ANXA3, DKC1, CLSTN2, DNMT1, CTSL, SEMA4D, S100A11, ITGA6, KLC1, TAF10, HK2, HNRNPA1, WDR6, YTHDC1,
REEP1, TCERG1, KCNJ15, UBL3, PIM1, CDK18, ANGPTL4, MTCL1, CDV3, PRMT1, CTSZ, UPF1, RHOD, OGT, MAN2A1, INPPL1, EPHA2, PPP1R1A, NHERF1, CALCA, USP47, NCOR2, PDZK1IP1, OXTR, DNAJC2,
DYNC1H1, ALDH3A1, PLXND1, TRIM16, TMEM255A, EIF6, DYNLL1, CDC34, SCEL, IVL, L1CAM, ATP6AP1, ITSN2, HACD1, RALBP1, TIMM13, TRIO, LARP4B, ZC3H11A, NISCH, PLAAT3, RRBP1, DNAJB6, DZIP1, PLCB3

Decreased expression (250):
LSM5, HS2ST1, HERPUD1, ZNF652, ADIRF, EVI2A, CD52, ALCAM, GRB7, MARCKS, CXADR, RGCC, CLEC2B, CPA3, BAMBI, ACTA2, PID1, GUSBP3, PDP1, CHN2, CSTA, JCHAIN, RNASE1, IFI6, RNASE6,
PRKACB, SYT1, EPCAM, DOCK4, CPE, CADM1, SAT1, COL10A1, PPP3CA, RAPGEF5, SAMSN1, MT1F, TMEM106B, PRKAR2B, RPA3, TMEM158, DCN, SERPINI1, DAXX, FEZ1, C1orf115, CHN1, SLC15A2, PEG3, THBS1,
HDAC9, CTSK, LY96, DKK3, FRZB, CEP15, KRT5, CYP4B1, GPM6A, SERPINF1, GREM1, MCTP1, SOCS2, ENTPD1, PCP4, WFDC1, STEAP1, GJA1, RNF144A, HNMT, CYTIP, CEMIP, CCL4, MAP2K6, GIMAP6,
PLEKHF2, TMSB15A, PDE4B, TOB1, PLAU, RASL11B, NME5, CYP1B1, PLA2G4A, IL1R1, MAF, FKBP1B, SNAI2, MMP12, MS4A1, DNAJC15, CD48, PTGS2, CLDN8, COXFA4, SNX10, DNAJC6, LY75, NFAT5, PIP,
BPHL, RPS6KA2, MMD, MLF1, CD86, GGH, FCGR2B, ARL4A, SFRP4, GNG4, KLRB1, RUBCNL, COMMD8, CRYM, CRELD2, DMBT1, MUC16, RARRES1, NTRK2, CD83, MMP7, EAF2, GTF2H5, CD69, MICAL2,
LINC00623, SKAP2, GPM6B, RGS10, CDKN1B, H2AC8, IGFBP2, MRPL13, C4BPA, IFT25, LXN, HSD17B6, KYNU, HSPA13, VTCN1, TXNDC9, SGPP1, PHF20, RAMP1, ALOX5, CLU, TMEM14B, GCA, HAT1, TFDP2,
SLC39A8, NIPSNAP2, LYPLA1, ANXA1, H2AC25, H2BC5, PRPS2, MAGEA3, CMAHP, FNTA, C1orf54, SNRPG, TUBB2A, RBM3, F2R, SFN, CLDN3, DNASE1L3, RCN2, ITGB3BP, CSRP3, CAMK2N1, HOXD1, PDE2A, ATP8B1,
TCF7, ARNT2, NR2F1, ZCCHC10, EEF1E1, GOLT1B, ADO, ADH5, LPAR6, SERHL2, BCL2A1, DCXR, PEX2, TMEM50B, MT1E, ATP2B1, ATXN1, GPX2, GSTM3, ZNHIT3, KRT19, PFDN4, CCL13, RLIG1, THY1,
REL, SAP30, H1-2, TMC5, VSNL1, DNAJB9, PTPRO, FSCN1, DEFA5, SLC25A14, AP3S1, NSL1, DNAJC12, ZNF124, JAG1, MARCHF1, BIK, PRSS21, CLEC7A, HCRT, ZNF264, CHST1, SPON1, CPOX, LAMP3,
NCF2, ICA1, FASTKD3, GPR65, CCDC85B, OAT, ARHGAP15, ELF3, PRDX4, PLGRKT, NDUFB5, COX7B, CTBS, LRRC37A3, DYNC1I1, SRGN, PCLO, METTL5, ST6GALNAC5, TMEM47, HTRA1, MNAT1, BGN, CTSS, CYP27B1

Link: https://ncbi.nlm.nih.gov/gene/23774
